Gene list: Pexidartinib (hydrochloride)_SW48
Species: Homo sapiens
Database: Harmonizome dataset Tahoe Therapeutics Tahoe 100M Perturbation Atlas
Description: Pexidartinib (hydrochloride) perturbation in SW48 cell line (Tahoe Therapeutics)
Set type: drug perturbation
Association: gene-drug perturbation associations by differential expression of gene following drug perturbation
Measurement: gene expression by RNA-seq

Increased expression (100):
CD36, AREG, ANXA1, EEF2, LMO7, OXR1, PPFIBP1, FAT1, RNF43, HSP90AB1, PDE4B, PHLDA1, P4HA1, ERO1A, EGFR, PABPC1, EREG, KMT2C, MGAT5, RUNX2, GOLGA4, KITLG, ATXN1, NDRG1, PPP2R2A,
BIRC3, LDHA, SLC2A1, RPS2, NEK7, SERPINB1, ZNF292, TNFRSF10B, TOP1, KDM6A, MBNL1, NAMPT, TAF1D, GARS1, TGFBR2, PTBP2, COG5, STRN3, AXIN2, SLTM, TXNRD1, PUM2, GNAT3, SLMAP, GPRC5A,
NUP58, ITPRID2, RALGPS2, HILPDA, ARRDC3, ZMYM2, TSC22D2, RNF145, MSI2, CLTC, DDIT4, NR4A2, NCKAP1, FHIP1A, FAR1, BBX, KTN1, ECT2, GBE1, USP6NL, MAP4K5, TES, USP3, WAC, PPP2R5E,
DSCAM, ARL6IP1, NAALADL2, HNRNPA1, LAMC2, ESYT2, RAB6A, MED13L, PALS2, TPR, RBM39, UBA6, TBL1XR1, CENPF, MAN1A1, GPHN, EZR, ARHGAP32, NEMF, SFXN1, OGA, FNDC3A, TXNIP, NCEH1, PDLIM5

Decreased expression (100):
- PTMA (prothymosin alpha)
- ACTG1 (actin gamma 1)
- LAMA4 (laminin subunit alpha 4)
- HMGA2 (high mobility group AT-hook 2)
- RCOR1 (REST corepressor 1)
- IER3 (immediate early response 3)
- RPS6 (ribosomal protein S6)
- HSP90AA1 (heat shock protein 90 alpha family class A member 1)
- EGR1 (early growth response 1)
- FERMT1 (FERM domain containing kindlin 1)
- TPT1 (tumor protein, translationally-controlled 1)
- VCL (vinculin)
- FRAS1 (Fraser extracellular matrix complex subunit 1)
- MPRIP (myosin phosphatase Rho interacting protein)
- GPC5 (glypican 5)
- CUX1 (cut like homeobox 1)
- PPP3CA (protein phosphatase 3 catalytic subunit alpha)
- RABGEF1 (RAB guanine nucleotide exchange factor 1)
- S100A6 (S100 calcium binding protein A6)
- LRRFIP1 (LRR binding FLII interacting protein 1)
- RPL35A (ribosomal protein L35a)
- ABR (ABR activator of RhoGEF and GTPase)
- KRT18 (keratin 18)
- AHNAK (AHNAK nucleoprotein)
- SLCO1B3-SLCO1B7 (SLCO1B3-SLCO1B7 readthrough)
- RPS24 (ribosomal protein S24)
- CMIP (c-Maf inducing protein)
- RPL31 (ribosomal protein L31)
- LOC102724023 (glutamine amidotransferase class 1 domain containing 3B)
- ITPKC (inositol-trisphosphate 3-kinase C)
- ITGB4 (integrin subunit beta 4)
- RPS13 (ribosomal protein S13)
- AKAP12 (A-kinase anchoring protein 12)
- CD9 (CD9 molecule)
- RPS25 (ribosomal protein S25)
- RPL34 (ribosomal protein L34)
- CD55 (CD55 molecule (Cromer blood group))
- SCD (stearoyl-CoA desaturase)
- NTSR1 (neurotensin receptor 1)
- DEK (DEK proto-oncogene)
- SGMS2 (sphingomyelin synthase 2)
- RPS21 (ribosomal protein S21)
- TMSB10 (thymosin beta 10)
- SEPTIN9 (septin 9)
- RPL8 (ribosomal protein L8)
- CDK13 (cyclin dependent kinase 13)
- GATAD2A (GATA zinc finger domain containing 2A)
- RPS29 (ribosomal protein S29)
- FLOT1 (flotillin 1)
- RPS15 (ribosomal protein S15)
- RPL12 (ribosomal protein L12)
- CREB5 (cAMP responsive element binding protein 5)
- ATP5F1B (ATP synthase F1 subunit beta)
- FHIT (fragile histidine triad diadenosine triphosphatase)
- GAPDH (glyceraldehyde-3-phosphate dehydrogenase)
- FRMD8 (FERM domain containing 8)
- KLK6 (kallikrein related peptidase 6)
- PATJ (PATJ crumbs cell polarity complex component)
- HDLBP (high density lipoprotein binding protein)
- RRM2 (ribonucleotide reductase regulatory subunit M2)
- CCND1 (cyclin D1)
- RPS8 (ribosomal protein S8)
- LEMD1 (LEM domain containing 1)
- IQCJ-SCHIP1 (IQCJ-SCHIP1 readthrough)
- CRK (CRK proto-oncogene, adaptor protein)
- RPS23 (ribosomal protein S23)
- RPS10 (ribosomal protein S10)
- PCNX4 (pecanex 4)
- SYNE2 (spectrin repeat containing nuclear envelope protein 2)
- KRT19 (keratin 19)
- HDAC4 (histone deacetylase 4)
- RPS14 (ribosomal protein S14)
- RPS5 (ribosomal protein S5)
- RPL38 (ribosomal protein L38)
- RPL9 (ribosomal protein L9)
- RPS27A (ribosomal protein S27a)
- RPLP2 (ribosomal protein lateral stalk subunit P2)
- BICD1 (BICD cargo adaptor 1)
- RPL19 (ribosomal protein L19)
- CDHR3 (cadherin related family member 3)
- RASAL2 (RAS protein activator like 2)
- AKAP13 (A-kinase anchoring protein 13)
- MCL1 (MCL1 apoptosis regulator, BCL2 family member)
- EHBP1 (EH domain binding protein 1)
- CANX (calnexin)
- EXOC4 (exocyst complex component 4)
- HMGB1 (high mobility group box 1)
- CLCF1 (cardiotrophin like cytokine factor 1)
- S100A9 (S100 calcium binding protein A9)
- SNED1 (sushi, nidogen and EGF like domains 1)
- HSP90B1 (heat shock protein 90 beta family member 1)
- KRT8 (keratin 8)
- LSMEM2 (leucine rich single-pass membrane protein 2)
- POTEF (POTE ankyrin domain family member F)
- CLIP2 (CAP-Gly domain containing linker protein 2)
- SETD5 (SET domain containing 5)
- KLK10 (kallikrein related peptidase 10)
- ZSWIM6 (zinc finger SWIM-type containing 6)
- OGDH (oxoglutarate dehydrogenase)
- DNAJA1 (DnaJ heat shock protein family (Hsp40) member A1)
